Tucatinib_NCI-H2122
Homo sapiens, Harmonizome dataset Tahoe Therapeutics Tahoe 100M Perturbation Atlas

Tucatinib perturbation in NCI-H2122 cell line (Tahoe Therapeutics)

Set type: drug perturbation
Association: gene-drug perturbation associations by differential expression of gene following drug perturbation
Measurement: gene expression by RNA-seq

Increased expression (100):
- KRT17 (keratin 17)
- GAPDH (glyceraldehyde-3-phosphate dehydrogenase)
- NDRG1 (N-myc downstream regulated 1)
- FN1 (fibronectin 1)
- GBE1 (1,4-alpha-glucan branching enzyme 1)
- LDHA (lactate dehydrogenase A)
- ENO1 (enolase 1)
- PDE4D (phosphodiesterase 4D)
- LOC112694756 (uncharaterized LOC112694756)
- SPAG9 (sperm associated antigen 9)
- HSP90AA1 (heat shock protein 90 alpha family class A member 1)
- NFAT5 (nuclear factor of activated T cells 5)
- TPT1 (tumor protein, translationally-controlled 1)
- AHNAK (AHNAK nucleoprotein)
- RPS19 (ribosomal protein S19)
- SFTPA2 (surfactant protein A2)
- PPP1R15A (protein phosphatase 1 regulatory subunit 15A)
- ANKHD1 (ankyrin repeat and KH domain containing 1)
- TMSB10 (thymosin beta 10)
- PDIA3 (protein disulfide isomerase family A member 3)
- RPL4 (ribosomal protein L4)
- TAF15 (TATA-box binding protein associated factor 15)
- HMGA2 (high mobility group AT-hook 2)
- NPM1 (nucleophosmin 1)
- BZW1 (basic leucine zipper and W2 domains 1)
- MBNL1 (muscleblind like splicing regulator 1)
- HSPA8 (heat shock protein family A (Hsp70) member 8)
- FTL (ferritin light chain)
- EXT1 (exostosin glycosyltransferase 1)
- ERRFI1 (ERBB receptor feedback inhibitor 1)
- TRIO (trio Rho guanine nucleotide exchange factor)
- ANXA1 (annexin A1)
- ITPRID2 (ITPR interacting domain containing 2)
- LAMC1 (laminin subunit gamma 1)
- ARPC2 (actin related protein 2/3 complex subunit 2)
- RTN4 (reticulon 4)
- SMYD3 (SET and MYND domain containing 3)
- CDC42BPA (CDC42 binding protein kinase alpha)
- EZR (ezrin)
- RNF24 (ring finger protein 24)
- GNPDA1 (glucosamine-6-phosphate deaminase 1)
- RPL11 (ribosomal protein L11)
- CLTC (clathrin heavy chain)
- CANX (calnexin)
- SCD (stearoyl-CoA desaturase)
- IGF2BP2 (insulin like growth factor 2 mRNA binding protein 2)
- NFKBIA (NFKB inhibitor alpha)
- PLOD2 (procollagen-lysine,2-oxoglutarate 5-dioxygenase 2)
- FAF1 (Fas associated factor 1)
- FLNB (filamin B)
- GRAMD1B (GRAM domain containing 1B)
- MYH9 (myosin heavy chain 9)
- SRPK2 (SRSF protein kinase 2)
- DUSP12 (dual specificity phosphatase 12)
- PIK3C2A (phosphatidylinositol-4-phosphate 3-kinase catalytic subunit type 2 alpha)
- NAP1L1 (nucleosome assembly protein 1 like 1)
- LOC102724023 (glutamine amidotransferase class 1 domain containing 3B)
- SEC31A (SEC31 homolog A, COPII component)
- TSC22D2 (TSC22 domain family member 2)
- HNRNPU (heterogeneous nuclear ribonucleoprotein U)
- RPS6 (ribosomal protein S6)
- MCL1 (MCL1 apoptosis regulator, BCL2 family member)
- WDFY2 (WD repeat and FYVE domain containing 2)
- MBNL2 (muscleblind like splicing regulator 2)
- EEF2 (eukaryotic translation elongation factor 2)
- IRS2 (insulin receptor substrate 2)
- OXR1 (oxidation resistance 1)
- SEPTIN10 (septin 10)
- ZC3HAV1 (zinc finger CCCH-type containing, antiviral 1)
- SERPINE2 (serpin family E member 2)
- KIF13A (kinesin family member 13A)
- JMJD1C (jumonji domain containing 1C)
- TM4SF1 (transmembrane 4 L six family member 1)
- PFKFB4 (6-phosphofructo-2-kinase/fructose-2,6-biphosphatase 4)
- CHD1 (chromodomain helicase DNA binding protein 1)
- LRBA (LPS responsive beige-like anchor protein)
- FAM107B (family with sequence similarity 107 member B)
- FMNL2 (formin like 2)
- JUN (Jun proto-oncogene, AP-1 transcription factor subunit)
- LAMA4 (laminin subunit alpha 4)
- SND1 (staphylococcal nuclease and tudor domain containing 1)
- P4HA1 (prolyl 4-hydroxylase subunit alpha 1)
- RACK1 (receptor for activated C kinase 1)
- VMP1 (vacuole membrane protein 1)
- S100A6 (S100 calcium binding protein A6)
- PABPC1 (poly(A) binding protein cytoplasmic 1)
- BAIAP2L1 (BAR/IMD domain containing adaptor protein 2 like 1)
- RPS11 (ribosomal protein S11)
- MT2A (metallothionein 2A)
- PRKCA (protein kinase C alpha)
- STC1 (stanniocalcin 1)
- KDM5B (lysine demethylase 5B)
- ZCCHC7 (zinc finger CCHC-type containing 7)
- ELF2 (E74 like ETS transcription factor 2)
- ADM (adrenomedullin)
- FUS (FUS DNA/RNA binding protein)
- RPS8 (ribosomal protein S8)
- ATP2B1 (ATPase plasma membrane Ca2+ transporting 1)
- NR3C1 (nuclear receptor subfamily 3 group C member 1)
- PTK2 (protein tyrosine kinase 2)

Decreased expression (100):
- GRB10 (growth factor receptor bound protein 10)
- MUC16 (mucin 16, cell surface associated)
- SEMA3C (semaphorin 3C)
- LMO7 (LIM domain 7)
- MGAT5 (alpha-1,6-mannosylglycoprotein 6-beta-N-acetylglucosaminyltransferase)
- HSP90B1 (heat shock protein 90 beta family member 1)
- SAMD4A (sterile alpha motif domain containing 4A)
- ERO1A (endoplasmic reticulum oxidoreductase 1 alpha)
- GPCPD1 (glycerophosphocholine phosphodiesterase 1)
- ANKRD36C (ankyrin repeat domain 36C)
- ATOSA (atos homolog A)
- LAMC2 (laminin subunit gamma 2)
- INPP4B (inositol polyphosphate-4-phosphatase type II B)
- KYNU (kynureninase)
- ANTXR2 (ANTXR cell adhesion molecule 2)
- TXNRD1 (thioredoxin reductase 1)
- PTPRM (protein tyrosine phosphatase receptor type M)
- CYP3A5 (cytochrome P450 family 3 subfamily A member 5)
- RBM47 (RNA binding motif protein 47)
- PARD3 (par-3 family cell polarity regulator)
- RAB11FIP1 (RAB11 family interacting protein 1)
- KIF13B (kinesin family member 13B)
- RCOR1 (REST corepressor 1)
- SERPINA3 (serpin family A member 3)
- SLC7A2 (solute carrier family 7 member 2)
- EXOC6B (exocyst complex component 6B)
- FOSL2 (FOS like 2, AP-1 transcription factor subunit)
- CNKSR3 (CNKSR family member 3)
- ABHD17C (abhydrolase domain containing 17C, depalmitoylase)
- BRIP1 (BRCA1 interacting DNA helicase 1)
- MACC1 (MET transcriptional regulator MACC1)
- EGFR (epidermal growth factor receptor)
- TGFA (transforming growth factor alpha)
- AKAP13 (A-kinase anchoring protein 13)
- SPNS2 (SPNS lysolipid transporter 2, sphingosine-1-phosphate)
- SCEL (sciellin)
- CEMIP (cell migration inducing hyaluronidase 1)
- RSAD2 (radical S-adenosyl methionine domain containing 2)
- SLMAP (sarcolemma associated protein)
- ESYT2 (extended synaptotagmin 2)
- HNRNPA2B1 (heterogeneous nuclear ribonucleoprotein A2/B1)
- TPTEP2-CSNK1E (TPTEP2-CSNK1E readthrough)
- ASPH (aspartate beta-hydroxylase)
- ATP13A3 (ATPase 13A3)
- B4GALT5 (beta-1,4-galactosyltransferase 5)
- MED13L (mediator complex subunit 13L)
- USP34 (ubiquitin specific peptidase 34)
- LRPPRC (leucine rich pentatricopeptide repeat containing)
- FHIT (fragile histidine triad diadenosine triphosphatase)
- CLDN7 (claudin 7)
- BIRC6 (baculoviral IAP repeat containing 6)
- AGFG1 (ArfGAP with FG repeats 1)
- ZSWIM6 (zinc finger SWIM-type containing 6)
- BMAL2 (basic helix-loop-helix ARNT like 2)
- MAP3K5 (mitogen-activated protein kinase kinase kinase 5)
- PPP2R2C (protein phosphatase 2 regulatory subunit Bgamma)
- SAMD9 (sterile alpha motif domain containing 9)
- ITGA2 (integrin subunit alpha 2)
- IGF1R (insulin like growth factor 1 receptor)
- NEBL (nebulette)
- TNRC18 (trinucleotide repeat containing 18)
- GOLM2 (golgi membrane protein 2)
- ARFIP1 (ARF interacting protein 1)
- GCC2 (GRIP and coiled-coil domain containing 2)
- MCU (mitochondrial calcium uniporter)
- ATF6 (activating transcription factor 6)
- HECTD1 (HECT domain E3 ubiquitin protein ligase 1)
- CAPN2 (calpain 2)
- IGF2 (insulin like growth factor 2)
- TMEM165 (transmembrane protein 165)
- SBF2 (SET binding factor 2)
- TJP2 (tight junction protein 2)
- GULP1 (GULP PTB domain containing engulfment adaptor 1)
- MTUS1 (microtubule associated scaffold protein 1)
- MCPH1 (microcephalin 1)
- SEMA4B (semaphorin 4B)
- SLC6A14 (solute carrier family 6 member 14)
- SHB (SH2 domain containing adaptor protein B)
- AKAP9 (A-kinase anchoring protein 9)
- ACTN4 (actinin alpha 4)
- ZNF185 (zinc finger protein 185 with LIM domain)
- MUC13 (mucin 13, cell surface associated)
- NCOR2 (nuclear receptor corepressor 2)
- UBE3A (ubiquitin protein ligase E3A)
- GPATCH2L (G-patch domain containing 2 like)
- DIP2C (DIP2 acetate--CoA ligase C (putative))
- GSK3B (glycogen synthase kinase 3 beta)
- MLPH (melanophilin)
- ZNF638 (zinc finger protein 638)
- SLC24A3 (solute carrier family 24 member 3)
- FNDC3B (fibronectin type III domain containing 3B)
- TNS1 (tensin 1)
- SP100 (SP100 nuclear body protein)
- STEAP4 (STEAP4 metalloreductase)
- PLSCR1 (phospholipid scramblase 1)
- PLCB1 (phospholipase C beta 1)
- UBR3 (ubiquitin protein ligase E3 component n-recognin 3)
- BCL2L1 (BCL2 like 1)
- ARFGEF1 (ARF guanine nucleotide exchange factor 1)
- TBC1D8 (TBC1 domain family member 8)
